# Epinephrine-0.0375 mg/kg in Saline-Rat-Heart-5d

Organism: Rattus norvegicus
Source: Enrichr library DrugMatrix
Set type: genes differentially expressed in rat or human cells and tissues after a compound
Resource: https://ntp.niehs.nih.gov/drugmatrix/

Up-regulated or higher (291):
Sparc, Slk, Ttc1, Trappc5, Alas1, Cox7a2l, Sertad1, Itgb1bp2, Vps51, Tmem126a, Id1, Pgap6, Trim63, Baat, Rarres2, Ctla2a, Gfpt2, Atp5f1d, Pkp2, Cebpd, C18h18orf32, Mfap5, Psma4, Cox8b, Mrpl18,
Use1, Shmt2, Pdp1, Bmpr2, Tsc22d4, Capn15, Cycs, Cd74, Tst, Msrb1, Ghdc, Serpini2, Pmm2, Uqcc2, Hddc2, Pgm2, Abi3bp, Col6a1, Tbca, Irf2bpl, Atp5mf, Rpl39, Cryab, Mxd4, Mrpl43,
Marchf6, Gpihbp1, Mrps35, Arrdc2, Hipk2, Arhgef12, Sdf4, Klf9, Rps10, Nsa2, Son, Bola1, Gda, Abcc1, Atf3, Mgp, Aqp7, Sh3bgr, Ppa1, Igfbp3, Hspa8, Spink8, Tcf4, Slc7a6, Hadh,
Bag3, Rtn2, Sesn1, Ndufb10, Gmpr, Lgals1, Rpl12, Plekhf1, Eef1b2, Ywhah, Hhatl, Plec, Cd63, Herpud1, Bhlhe41, Eif3a, Per1, Mrpl42, Apoo, Sar1b, Pecr, Mrpl30, Mkln1, Cdh13, Fkbp5,
Tpm1, Usp2, Tsc22d1, Eif5, Ccnd2, Add3, Rbbp7, Mrpl32, Eif4ebp1, Hnrnpk, Ldhb, Xirp1, Eif2s1, Rtn4, Wipf3, Pmp22, Myo9b, Psmc2, Srsf5, Wbp1l, Med1, Sparcl1, Rps19, Atrx, Stt3b,
Myl3, Col6a3, Hadhb, Cox6a2, Sgcb, Pnpla2, Acadl, Fgl2, Cmbl, Grp, Inhbe, Cdkn1a, Ndufb8, Gatad2b, Rps6, Atp2b1, Ndufv2, Adora3, Ybx1, Rps11, Rpl29, Abra, Dync1li2, Ddx1, Pdpk1,
Pdlim1, Ivns1abp, Eln, Ptp4a3, Atp6v1c1, Asgr2, Fmc1, Wdr1, H1f0, Ndufa3, Sult1a1, Ndufa5, Spop, Hmox1, Polr2i, Ndufb7, Kmt2b, Ldb3, Gsk3b, Rpl32, Dlc1, S100a4, Eif4a1, Hspe1, Chchd3,
Fgf9, Gadd45a, Cul5, Kcnt1, Ppp3ca, Psmd4, Tcea3, Ndufaf8, Rangrf, Decr1, Grpel1, Abhd8, Gsta2, Timp4, Rbpms, Sert1, Tarbp2, Mrpl45, Mcee, Fam107a, Spsb1, Polr2f, Aoc3, Cyp4b1, Coq7,
Asic3, Nfib, Lyve1, Mtx2, Id3, Tns1, Adprhl1, Slc4a1ap, Mag, Clic2, RGD1561181, Stat3, Hmgn1, Rpsa, Txn1, Zbtb7a, Nop53, Cisd2, Tacr1, Snw1, Nf1, Pdlim5, Mrps9, Apoe, Tagln,
Mrps14, Tfg, Tnnt2, Sirt5, Ehd2, Mrps23, Sema6b, Obscn, Psmc4, Tgm2, Cidea, Psmb3, Pdlim3, Ehd4, Ddx24, Rrp7a, Mrps5, Immt, Psma5, Dab2ip, Filip1, Zeb1, Lman1, Pitpnb, Smad5,
Popdc2, Palm2akap2, Plpp3, Timp2, Anxa1, Psma6, Tnni3, Cops9, Acta1, Hmga2, Cavin3, Pdlim4, Cblb, Bag6, Tln2, Hrc, Enc1, Glod5, Araf, LOC100125365, Hip1, Dst, Rps3a, Kcna2, Ndufaf3,
Plaa, Dus1l, Psmc1, Pabir1, Chst10, Adamts9, Lmcd1, Nt5e, Ccl2, Calm2, Tob2, Cox17, Nlgn2, Tnfrsf12a, Rps17, Csrp3

Down-regulated or lower (309):
Nudt4, Sft2d1, Fermt2, Ddc, Rhot1, Ppp2ca, Tmem134, Tpd52l1, Rps20, Ibsp, Arf4, Cnot10, Slain2, Nedd4, Nnt, Tmem256, Coq10a, Itgb1, Acadm, Mrpl15, Cxcl9, Ppp1cb, Tspan3, Atp5mc1, Lzts2,
Afg3l2, Vdac2, Rpl6, Krcc1, Cib1, Gdi2, Thada, Ccl6, Mtss1, Papss1, Hbs1l, Lrrc4b, Inpp5f, Canx, Sorbs2, Ankmy2, Lage3, Klhl7, Schip1, Fth1, Samm50, Akt2, Fabp4, Lrp1, LOC100910973,
Mims1, Nek7, Uqcrh, Smpd1, Urod, Slc25a3, Ap1s2, Sod2, Copa, Selenop, Ctsh, Ndufb5, Ppp1r9b, Ctbp1, Gask1b, Myh9, Dcn, Slc12a7, Mat2b, Psmb9, Nap1l4, Arid2, Calm3, Bzw2, Pkdcc,
Psmc5, Cox15, Ivd, Cdc45, Pyroxd2, Sgta, Lamp1, S100a16, Ddx50, Triobp, Inpp5a, Nexn, Cisd1, Snx3, Aldh6a1, Prdx1, Tle5, Prp2, Cav1, RT1-Da, Gpx3, Ndufb11, Vim, Acadvl, Egln1,
Akt1, Nme2, Rnpep, Anp32e, P4hb, Dlat, Cops2, Wsb2, Rpl10, Rere, Arl6ip5, Swi5, Gbe1, Dmrt2, Dstn, Tyrobp, Vegfa, Acaa2, Tpm4, LOC690109, Rbm39, Prph, Uqcrc2, Msl3, Psme1,
Slc2a4, Ankrd10, Etfb, Top1, Il2rg, Maf1, Hspb7, Gfm1, Nfe2l1, Cltc, Pdk2, Dram2, Otud4, Pln, Dennd2b, Plekhb2, Rapgef5, Cr1l, Cs, Atp5f1c, Jam2, Cavin1, Lsm14a, Rnf114, Miga2,
Pgam1, Dock9, Podxl, Rnf10, Arl8b, Clu, Phb2, Fech, Pts, Htra3, Rack1, Ppm1b, Mdh2, Trim72, Btbd2, Lamb2, Mrpl17, Sdhb, Ndufs2, Ybx3, Bmal1, Pecam1, Dennd5a, Tmt1a, Atp5mc2,
Zfp410, Phospho1, Bag2, Bsg, Acox1, Nit2, Tsen34, Ndufa10l1, Ap2m1, Tubb4b, Cbx6, Itm2c, Dynll1, Hypk, Ctsd, Mpc1, G0s2, Rrad, Myadm, Tmem65, Emc10, Zfand6, Ppp3r1, Ran, Dhrs11,
Rcan2, Psmb10, Glul, Ackr3, Tspan12, Ckm, Mmp15, Cdkn2c, Tubb5, Atp5po, Hibadh, Sypl1, Fhl1, Atp5mc3, Hspb6, Fkbp1a, Rps8, Cfl1, Napa, Tpt1, Ogt, Plcg1, Mybpc3, Timm23, Suclg1,
Arl2bp, Plxnd1, Pnrc2, Cdc42ep3, Ddi2, Mtus1, Stard7, Tprg1l, Txnip, Nrbp1, Btbd1, Prcc, Cox7b, Fos, Zfp638, Sdcbp, Taf4, Cep85, Mfn2, Dnaaf9, Cd36, Gja1, Rtl8a, C17h6orf62-ps1, Cpt1b,
Depp1, Actn2, Prkar1a, Mrps31, Ndufs6, Penk, Mlip, Atad1, Slco2b1, Pnrc1, Chpt1, Cd48, Pck1, Sema6a, Mrps18b, Tuba1b, Scn1b, Atp5f1a, Cxxc5, Slc30a9, Cox5a, Wls, Echs1, Gabarap, Sorbs1,
C1qbp, Plk2, Arhgap21, Csde1, Gpc1, Mavs, Dusp7, Stat1, Amfr, Iqsec2, Tmed2, Slc25a4, Ppp1cc, Pcbp1, Rock2, Rbm18, Acads, Hmgn3, Clic4, Slc38a2, Bckdk, Rab11fip5, Cox10, Psmd2, Tmem38a,
Pdia3, Kank1, Ciapin1, Fam174a, Fez2, Dnpep, Tjp1, Anapc5, Hspa5
